Organism: Homo sapiens
Source: Harmonizome dataset LINCS L1000 CMAP CRISPR Knockout Consensus Signatures
Set type: gene perturbation
Association: gene-gene associations by differential expression of gene A following perturbation of gene B
Measurement: gene expression by L1000 assay

Increased expression (249):
RPS4Y1, KDM5D, EIF1AY, TACSTD2, DDX3Y, COG7, WDR7, AKR1C2, S100A2, CXCL9, MSMB, PLN, MAP7, PCP4, CSTA, GCLC, USP9Y, AKR1C3, ANOS1, ALDH3A2, APOC1, S100A8, ACTG2, BCHE, HOPX,
AKR1C1, TIMM22, SERPINF1, NXN, PCNA, DES, ACTC1, EIF5, SFTPA2, UPK1B, TGM2, YBX3, ALDH3A1, CRIP1, ERBB3, MB, COL4A6, SFTPB, PAN2, PLA2G2A, TPSAB1, BPIFA1, KCNMB1, CST3, MS4A6A,
CNPY3, TPM2, ST18, ZNF91, GLUL, SCGB1A1, CP, MEIS2, KLK3, PRKCB, PDLIM3, PHACTR2, SLC7A11, EFR3A, CD46, WFDC1, MAOA, TMEM14A, KLK2, GNMT, HPGDS, NUPR1, GNG10, SFTPC, KRT7,
BASP1, ALDH1A1, BMP4, ZNF430, SOD2, A2M, TTN, HMGCS1, LGR5, TSPAN12, FN1, YME1L1, MEIS1, RRAGA, SLC14A1, KRT17, DAPK1, NKG7, AMIGO2, HSD11B1, CD163, PAGE4, CCL18, GALNT7, NMU,
RNH1, MYO5C, TTTY15, GUSBP3, H2AZ2, CXCL10, GJA1, NPIPB3, XCL1, CKM, PITX1, IDH1, MPZL2, LTBR, LGALS8, KRT13, WFDC2, LDB3, THAP12, P3H2, KYNU, PTP4A3, SLC25A4, TBC1D8, ADRB2,
LMO3, H2AC8, EPS8, PLOD2, SVIL, CTSH, GRHL2, GZMH, LPAR6, KIF20A, BCAT2, PRSS21, G6PD, CNN1, HS2ST1, COXFA4L2, CPD, MAPK1, GINS1, PERP, ZKSCAN1, PRUNE1, MRPS10, ATP2B4, RACGAP1,
MYL2, CXCL11, COPS7A, CD9, CPM, KANK1, CXADR, MS4A4A, TESC, LOXL1, GSAP, ERMP1, CLEC7A, ADAMTSL3, ZNF544, TRMT112, KRAS, IL18, DCAF16, SKIC2, FCER1G, NQO1, GMCL1, KMT5B, FMO3,
ADAM9, MED21, ZNF692, DNM1L, VEGFA, NKX3-1, CA9, SCAF11, PPL, HPGD, SPATS2, NUAK1, FAIM, CRTAC1, MGST2, PTPRE, CD84, RAMP1, MEA1, NBL1, PIR, APMAP, ELN, COL4A5, NR2F1,
MAD2L1, PMP22, NPC2, CCNB1IP1, KCNJ15, BAD, PAX6, PCLAF, GADD45G, PPFIA4, MAN2A1, TRAPPC8, SKP2, MICAL2, RERE, CYB5A, PRF1, ABHD17A, C1QB, MYCL, ZNF652, OAZ3, AGR2, LRP5, CTNNB1,
GTPBP8, KIF5B, RNF115, SKAP2, TBL1X, GALNT1, NIBAN1, LIN7C, LYN, MRPL48, CCNB2, FOXA1, TMEM267, SC5D, MRPL9, GSTT1, CROCCP2, ENC1, COPA, PLCB1, GANAB, LRRC1, CCDC85B, LRP12

Decreased expression (250):
XIC, CXCL12, CXCL14, SCGB2A2, SSBP2, SLC5A6, SRPX, SFRP1, SMC1A, ANK2, MGLL, IFI27, RCAN1, SLC26A3, DEFB1, FABP1, NID1, DAXX, AREG, G0S2, MMD, TAC1, CA2, TUBB2B, PLAT,
HEPH, GPM6B, CLC, ISG15, EEF1A2, CRABP2, AOC1, ATF3, MX1, ADRA2A, EGR3, LCP1, PDGFRA, FABP5, PDZK1IP1, EFHD1, ID4, CLTB, ALDOB, CRABP1, MMP3, CLIC5, PHLDA1, S100A7, TMEM255A,
IFIT1, HOXC6, LRRN3, MACIR, FABP4, LEFTY1, IGFBP5, EHHADH, RGS4, CLDN8, TFPI2, PSAT1, QPRT, ADD3, PITX3, DHRS11, TUBB2A, GPA33, PLK1, ID3, PLIN2, DNAJC6, DLK1, OLFML3, TFF1,
GAS1, BTG3, FGF13, PADI2, HSD11B2, COL14A1, FMO1, SEMA5A, OGDHL, NLGN4X, MDK, PCOLCE, NTRK2, HERC5, CXCL2, COL6A1, FGF9, ATP1A1, MARCKS, LMO2, PRDX2, KRT20, ZG16, SELL, PCSK1N,
FBXO11, JCHAIN, CYP1B1, JAM3, RAB9A, SLC18A1, TNIP1, CRISPLD2, CD36, FGF1, GPR137B, ADH1B, MT1X, PELI1, SERPINA5, ANXA1, FKBP11, GULP1, RALB, PRSS3, STK17A, NAP1L3, NES, PI3, SCGB1D2,
XBP1, SGCE, PRKCA, CYFIP2, NPY1R, NDN, SLC7A1, CRELD2, EEIG1, ITPRID2, CD59, IKZF1, TXNIP, GPRC5A, IGF2BP2, PPIF, IL6, NOLC1, OLFM4, ASS1, GSTM3, LY75, SLC12A1, UMOD, MT1H,
PFKFB3, COL9A3, DPEP1, PCK1, BEX1, GEM, MAB21L2, FBLN5, CEACAM1, CEACAM7, AKAP8, PPBP, ARID4A, ITIH5, CDV3, DDX3X, SPINK1, NT5E, UBE2E3, KLF10, ETFB, TM4SF1, DCN, ABCA8, BIRC3,
MT1HL1, ALB, OXTR, RASA4, PDE4B, HOXB7, ISG20, IL2RG, MT1E, GCG, DLX2, ATP6V1H, VNN1, STAT3, LPIN1, NPTX2, FAM222B, GBP2, ZFP36L2, CDH17, RRAGD, SGCG, BLTP2, ACSF2, IL33R,
MAP4K4, IFITM1, GABRP, DLD, S100P, EGR2, CTSG, STMN2, JAM2, TRPS1, PPA1, PUDP, MFAP3L, ATP1B3, XPNPEP2, RHCG, THY1, DDX21, RIPK2, LGALS3BP, ELOVL2, XPO7, TST, KIF5C, PF4,
MEN1, MT2A, TFDP1, KLF4, TSPAN3, SLC67A1, RBM34, GLDC, IGFBP4, ACOT7, THBS4, SEMA6A, RPP40, TP53I3, TOB1, MEP1A, ITM2C, EDN3, TFAP2C, COL5A2, HSPD1, DIAPH2, JPT1, ISLR, WIPI1

Set: EPHA1
EPH receptor A1. This gene belongs to the ephrin receptor subfamily of the protein-tyrosine kinase family. EPH and EPH-related receptors have been implicated in mediating developmental events, particularly in the nervous system. Receptors in the EPH subfamily typically have a single kinase domain and an extracellular region containing a Cys-rich domain and 2 fibronectin type III repeats. The ephrin receptors are divided into 2 groups based on the similarity of their extracellular domain sequences and their affinities for binding ephrin-A and ephrin-B ligands. This gene is expressed in some human cancer cell lines and has been implicated in carcinogenesis. [provided by RefSeq, Jul 2008] (NCBI Entrez Gene Database, 2041)
Link: https://ncbi.nlm.nih.gov/gene/2041
